TRICHLOROETHYLENE 6575 mouse GSE24278 sample 3319
Mus musculus, Enrichr library Drug Perturbations from GEO

Study: GSE24278
Set type: genes differentially expressed after treatment with a drug or compound
Resource: http://www.ncbi.nlm.nih.gov/geo/

Up-regulated or higher (234):
Plxna2, Gspt2, 2010003D24Rik, Grem2, Cyp26a1, Cabyr, Ephb4, Onecut2, Gdap5, Sowahb, Prps1l1, Kdm6b, D130020G16Rik, Efna1, Rreb1, Tpo, Plk2, Cd38, 5330421C15Rik, Abcc6, Ralgapa2, C530043K16Rik, 7030407O06Rik, Pabpc1, E430014L09Rik,
Fabp5, Snhg17, Ca3, Lcn2, Taok1, 5430434G16Rik, 6820402I19Rik, Cry1, 5930436O19Rik, Hyal1, Gprasp1, Myc, 8030488J09RIK, Phlda1, Zfp473, Gas2l3, Nr6a1, Gpam, Mapre2, Apol9a, Gucy2c, Zfp36l1, 8030431J09Rik, Zfp395, Foxa2,
Zfhx3, Col15a1, Tnfrsf4, Tnfsf13b, Sipa1l3, Snhg14, Lrp6, Slc41a2, Rhbdf2, Cxcl10, Zfp275, Gm5589, Id2, Cdon, Nedd4l, Cep164, Steap4, Cyp2j9, Aacs, Angptl8, Chlsn, Cd276, Gtse1, Cyp4a31, Gramd4,
Asap3, Cnnm4, Adamts7, Stat2, Smad7, NAT6, Adh6-ps1, Smad6, Cpeb2, 2610027H17Rik, Pim1, Dpy19l3, Rbmxl2, Rhox5, Slc25a25, 9530029O12Rik, Naa40, Gdap10, Ddx11, A030011A13Rik, 1810009N02Rik, mt-Nd4l, Slc25a23, Pde4b, C730036E19Rik,
Socs3, Il1a, 9930024M15Rik, Adgre1, Msmo1, Nuak2, Notch1, Dsp, Cish, Heyl, Atp8b1, Meis2, Gm8883, Gadd45g, B130040O20Rik, Etv3, Hmgcs1, Bcl3, Sod1, Slc43a1, Dido1, Msr1, Dhx37, Serpina7, Zfp692,
4932439E07Rik, E130114A11Rik, Irgq, Fam222a, B830007D08Rik, Or4p23, Plekhg3, 9530006C21Rik, 9530091C08Rik, Id3, Moxd1, Srms, Heatr5a, Erc2, A130019P10Rik, 2310035P21Rik, Abcg1, Insc, 2610030P05Rik, Ttyh3, 9630019E01Rik, Hhex, Gm16551, Cap1, Bach2,
Ctsc, Axin2, Zfp950, Cxcl9, Ntn3, 9930017N22Rik, Gse1, 4930588G05Rik, 6030499A19RIK, 9030419F21Rik, St3gal3, Ikbke, Dennd5b, Dcakd, 2310001H17Rik, Zyg11a, Zbtb20, Ppp4r3a, Eppk1, Ms4a1, Cyp4a14, D10Bwg1070e, A130022F02Rik, Prg4, Hic1,
Gjb2, Neat1, Zfp941, Cxadr, Foxa1, Prox1, Rnf152, D18ERTD232E, Tbx3, Slc25a42, Gnat1, Mid1ip1, Dennd1b, Mmp15, Zfp503, Tbx6, Fdps, Ier5, Atoh8, Sf3b3, Celsr1, D130095D21Rik, H2-Q10, Mthfsd, 2900005J15Rik,
Treml4, Zbtb42, Zxdb, Fgd5, Osgin1, 1700066C05Rik, Zfp101, 9830163H01Rik, Ccdc158, AI503316, Lpin2, Sspo, Id1, Itga5, Pou5f2, Lrp1, C230094B09Rik, Esr1, Cxcl11, Mctp2, Dnmt3b, Serpina12, Hjv, Or4b12, Sik1,
4933421I07Rik, C920008N22Rik, Inhba, A030007N12Rik, Atp1b1, Acsf2, Maml1, Apob, Bcl2l15

Down-regulated or lower (366):
Pax8, Clcnkb, Galnt17, B3galt2, 4833415N18Rik, Glrb, BC021614, Vcam1, Cyp7a1, Usp2, BC034090, Kcnh3, Sema3a, Cfap300, Wfdc3, Cfhr4, Zfp423, Dmbt1, Phkg1, Klhl40, Cst8, Rpl3l, Rlbp1, Sult1e1, Acer1,
D630029K05Rik, Defa23, Aldh1a2, TCTE3, Casq1, Vstm5, Smim18, Kcnj12, Efemp1, Slc8a3, 1810014B01Rik, Tcaf1, 9530010C24Rik, Kntc1, Plppr5, Myadml2, Klra9, Klra2, Kcnj16, Adamts8, Gpr176, Des, Cidec, Hoxd10, Ca13,
Lrrc24, Myo7b, Ccn3, D230015J17Rik, Apcs, Gpr88, Angptl4, Cyp3a16, BC023202, Col23a1, Lce1m, Igfbp1, Tcf15, Nlrc3, Slit2, Maff, Plin5, Tmem182, Coq10b, Ttc22, Usp27x, Hoxc9, Nts, Ckm, Ccdc82,
Myom1, Bbs12, Cd79a, Robo2, Cabcoco1, Slc12a1, B3gnt4, Skap1, Akr1c18, Osbp2, Mamdc2, Ano9, 6820408C15Rik, Zfp185, Mogat2, 0610040B10Rik, Klra16, Ppp1r14d, Dlx1, Scnn1g, Nxpe3, BC030500, Tmem63c, Oip5, Xirp2,
Ciart, Upk1b, Myh2, Leap2, Fbxo44, Omd, Prima1, N4bp2l1, Retnlg, Hoxc10, Heph, Chrdl1, Ugt2b5, Slc51a, Eaf2, Asb11, Arrdc2, Dynlt2a3, Htr3a, Nrxn3, Tpmt, Il36a, Ntf5, Six1, Cmtm8,
Smtnl1, Fam171b, Hoxb4, Crygc, Armh4, Ace2, Tmem117, Aqp7, Ip6k2, Cyp2j11, Hoxd4, Spa17, Popdc3, Akap14, Gdf15, Defb1, Xlr4b, Pim3, Vwa3a, Hoxa9, Jaml, Myl2, Osbpl6, Prss56, Atp13a4,
Tnnc1, Tsc22d3, BC089491, Cftr, 6030422H21Rik, Fabp2, Cwh43, Slc35f2, Atp6v1g3, Saa1, Rwdd2a, Magef1, Wnt7b, Rfc4, Pkia, Cntln, St8sia6, Prrg1, Ldb3, Triqk, Noct, Dao, Klhl30, AW551984, Fam229b,
Ifit3b, Rec114, Hscb, Ugt2b1, Snhg3, Pnliprp2, Stfa3, Abcg3, Vip, Magi2, Rragb, Plaat1, Mup6, Cyp8b1, Trav14d-3-dv8, Tnfrsf13c, Fank1, BC023105, Tcf23, Gadd45b, Ebf2, Pdgfd, Csrp3, Ccr9, Aspm,
Il36rn, Hrnr, Sall3, Minar2, Trpm6, Il22, Atf3, Camp, Klf17, Insl5, AI607873, 9430091E24Rik, Hcar2, Enpp6, Mafb, Bmpr1b, Mpo, Zfp811, Klk7, Ndc80, Lpar4, 3110070M22Rik, Ppil6, Spry3, Ermn,
Ptpro, LOC100049077, Clec5a, Samd5, Osr2, Serpina3j, Plin4, Mogat1, Klhl31, Iqcg, Rbp7, Pygm, 1700101I11Rik, Glis1, Esrp1, Scel, Rps4l, Ccdc88a, Ifrd1, Adcy8, Ly9, Hspb3, Vill, Myh6, Prkg2,
Ush1c, A030001D20Rik, Mlf1, Actn2, Ugt1a9, Sult1d1, Jsrp1, Cd109, 4921509J17Rik, Fundc2, Myo3b, Dnaaf8, Mbl1, Slc10a4, Sult1b1, B230311B06Rik, Gm128, Pptc7, Scd1, Il18r1, Npr3, Spata2l, Mt2, Mfsd6l, Slitrk3,
Ugt2a1, Adamtsl3, Per1, BC040756, Cysltr1, Esam, Usp13, Slc22a22, Grhl2, Epha7, Mmgt2, Dnaaf11, Mybpc1, Art1, Epcam, Ebf1, Nipal4, Bcl2a1c, Kcnmb4os2, C1qtnf3, 2310002L09Rik, Fbp2, Camk4, Zbtb8b, Cenpp,
Tmem169, Kif20b, Cdh11, Perm1, Sema3c, Svopl, Siglech, Nipal1, Xlr3c, Mybph, Dio3, Treh, Rgs16, Tbc1d1, Cenpi, Arsg, Orm1, Otop1, Eif5a2, Cldn8, Ccl11, Stamos, A630023P12Rik, Cyp3a44, Serpinb6c,
Tasl, Tacstd2, Drp2, Prg3, Ms4a3, Pou6f2, Map1b, Klhl38, Zmynd10, Ifi44, Ptger3, Sds, Spata33, Myom3, Efcab7, Xcl1, Ttn, Ebf3, Efcab10, Ffar2, Slc12a3, Ovol2, Myo5c, Gm7969, Cntn6,
Avpr2, Prdm5, Vipr2, Zfp607b, Cip2a, Tbx15, Nme5, Myf6, Capsl, Pvalb, Nrap, Myot, Rgs1, Myoz2, Zfpm2, Hepacam2
